Organism: Homo sapiens
Source: Enrichr library LINCS L1000 Chem Pert
Set type: genes differentially expressed after treatment with a drug or compound
Resource: https://clue.io/

Up-regulated or higher (70):
- AASDHPPT (aminoadipate-semialdehyde dehydrogenase-phosphopantetheinyl transferase)
- ABAT (4-aminobutyrate aminotransferase)
- ABCE1 (ATP binding cassette subfamily E member 1)
- ADA (adenosine deaminase)
- ALOX5AP (arachidonate 5-lipoxygenase activating protein)
- ANAPC5 (anaphase promoting complex subunit 5)
- ANO10 (anoctamin 10)
- AOX1 (aldehyde oxidase 1)
- APEH (acylaminoacyl-peptide hydrolase)
- ARPP19 (cAMP regulated phosphoprotein 19)
- B4GALT1 (beta-1,4-galactosyltransferase 1)
- BAG3 (BAG cochaperone 3)
- BCLAF1 (BCL2 associated transcription factor 1)
- BOP1 (BOP1 ribosomal biogenesis factor)
- BRCA2 (BRCA2 DNA repair associated)
- BTBD3 (BTB domain containing 3)
- CACYBP (calcyclin binding protein)
- CALM1 (calmodulin 1)
- CAPNS1 (calpain small subunit 1)
- CCKBR (cholecystokinin B receptor)
- CCL18 (C-C motif chemokine ligand 18)
- CCT8L2 (chaperonin containing TCP1 subunit 8 like 2)
- CD6 (CD6 molecule)
- CD80 (CD80 molecule)
- CDK13 (cyclin dependent kinase 13)
- CDK6 (cyclin dependent kinase 6)
- COX7A2 (cytochrome c oxidase subunit 7A2)
- COX7B (cytochrome c oxidase subunit 7B)
- CRYGA (crystallin gamma A)
- CRYGB (crystallin gamma B)
- CRYGC (crystallin gamma C)
- CXCL9 (C-X-C motif chemokine ligand 9)
- CYP39A1 (cytochrome P450 family 39 subfamily A member 1)
- DDAH1 (dimethylarginine dimethylaminohydrolase 1)
- DEFB1 (defensin beta 1)
- DICER1 (dicer 1, ribonuclease III)
- DIDO1 (death inducer-obliterator 1)
- DIP2A (DIP2 acetate--CoA ligase A)
- DUSP7 (dual specificity phosphatase 7)
- ENDOU (endonuclease, poly(U) specific)
- EYA2 (EYA transcriptional coactivator and phosphatase 2)
- FAM184A (family with sequence similarity 184 member A)
- GNB2 (G protein subunit beta 2)
- GTSE1 (G2 and S-phase expressed 1)
- HADHA (hydroxyacyl-CoA dehydrogenase trifunctional multienzyme complex subunit alpha)
- HAX1 (HCLS1 associated protein X-1)
- HFE (homeostatic iron regulator)
- IL15 (interleukin 15)
- KERA (keratocan)
- KHSRP (KH-type splicing regulatory protein)
- KIF5B (kinesin family member 5B)
- KRT10 (keratin 10)
- LHCGR (luteinizing hormone/choriogonadotropin receptor)
- MAP4K5 (mitogen-activated protein kinase kinase kinase kinase 5)
- MAU2 (MAU2 sister chromatid cohesion factor)
- NOX1 (NADPH oxidase 1)
- POLR1HASP (POLR1H antisense, pseudogene)
- RAB11FIP2 (RAB11 family interacting protein 2)
- RASGRP2 (RAS guanyl releasing protein 2)
- RMC1 (regulator of MON1-CCZ1)
- RRN3 (RNA polymerase I transcription factor RRN3)
- SOX11 (SRY-box transcription factor 11)
- TIAM1 (TIAM Rac1 associated GEF 1)
- TNK2 (tyrosine kinase non receptor 2)
- UBL4A (ubiquitin like 4A)
- WNT7A (Wnt family member 7A)
- WSB2 (WD repeat and SOCS box containing 2)
- ZNF839 (zinc finger protein 839)
- ZNF862 (zinc finger protein 862)
- ZNRF4 (zinc and ring finger 4)

Down-regulated or lower (51):
ACTL7A, ADAMTS8, AFF1, APMAP, ASAP2, ATG3, ATXN10, AURKA, BRAP, CASP1, CCNB1, CCR1, CEND1, CHD3, CLIP1, CYP51A1, DAXX, DOCK6, DPYSL4, DUOX2, EDA, EIF2B3, ENPP1, EPS8L2, FERMT2,
FPGS, GPAA1, GTF2E2, HIGD1B, IL13RA1, KCNN4, LARP1, LMO4, MLX, MTCL1, NFX1, NOP14-AS1, PATZ1, PKP1, PLCE1, PPAN, SASH3, SLC66A2, TNFRSF21, TPGS2, UBE3C, UBR7, YWHAE, ZSWIM1, ZXDB,
ZXDC

Gene set: CPC017 HEPG2 6H-mdl-28170-10.0
